PS-178990
Homo sapiens, Enrichr library LINCS L1000 Chem Pert Consensus Sigs

Set type: genes differentially expressed after treatment with a drug or compound
Resource: https://maayanlab.cloud/sigcom-lincs/#/Download

Up-regulated or higher (244):
SPRY2, SLC19A2, LPL, NFATC3, PKIA, DLK1, HSP90AA1, ST3GAL6, HLA-DQA1, ELF5, PPP1R13B, SCRG1, PHF11, USP7, MDFIC, AGA, PLSCR1, CDH2, RPIA, AQP4, MMP10, LAMP3, GANAB, GNAS, FMO2,
DRC9, CH25H, SLC5A6, ID4, ATP5PD, SCYL2, FUS, DKK1, ATF7IP2, UNC13B, RHOB, GPI, TUBB3, TGFBR2, DBI, TCF7, CREB3L2, CFI, CARHSP1, RGS4, TNC, ASCL1, SLC2A10, ITGA6, SELL,
RBP4, SORD, CKS2, ARL6IP1, KLF6, FGF13, SFTPA2, CLINT1, DYNLL1, MAPK13, ZNF24, GGH, RBP1, HMGCS2, ALCAM, CPA3, SERPINE2, PRMT1, CHPT1, PTX3, CHL1, TPM4, ZNF165, ACP5, IGFBP2,
KRCC1, ANXA3, CCND1, HEY1, ROPN1B, QPRT, MAPRE1, TUBB4B, RDH14, FKBP1B, SNX7, HGSNAT, FAR2, GLUL, AGT, DLST, CYP27A1, ABCC5, LAPTM4B, CSTB, PLP1, EEF1D, GSTO1, TRMT2B, EFNB2,
FBLN5, MYO1B, GYPC, ZNF274, ALDH1A2, GABRP, ANXA6, MUC5AC, FBXO11, MFAP3L, CEACAM6, APBB2, DNAJB6, IKZF1, MS4A3, ID3, SCAMP1, RBMX, NPY, S100P, PRSS21, APOA1, EPAS1, CD200, SERPINA3,
ID1, PDIA3, SMC1A, NPC2, SRSF5, CHRDL1, MRTFB, NPR3, FABP7, SKAP2, METRN, NEBL, TUBB2A, COX5B, LPXN, PTBP3, LSM5, TXNDC9, MSMB, U2AF1, PIGC, ENC1, MAPKAPK3, BAALC, AUTS2,
XYLT1, YAP1, CHI3L1, PCDH9, GNA13, TARP, KRT23, RPL26L1, HP, TPPP3, LITAF, TSPAN31, PLBD1, EIF5A, TARBP1, TBC1D4, KLF7, ABAT, TSPYL5, TENT5A, SFTPD, AKAP12, CGGBP1, TRAPPC3, A2M,
ITM2C, ADA2, COG7, EMP2, PUF60, AOC1, SRPX, SDC2, S100A10, TAGLN2, ADH5, CD59, GPX7, SLC44A4, RUBCNL, GREB1, MMD, TUBB, ST6GAL1, WASHC4, SLC6A14, FAM107A, ZDHHC6, IL6ST, FAM171A1,
NRCAM, NPIPB3, HYAL1, PPARG, DOK5, HSPA8, ZC2HC1A, CYP4B1, PMP2, CYCS, PDE4B, ALDH2, GPM6B, FGFR3, MANF, TF, MSLN, LTF, UGCG, SOSTDC1, TCN1, DSG2, C7, ADGRA3, RGCC,
IL33, PLIN2, RSL1D1, IL13RA2, ARPP21, S100B, RRAGD, CLDN10, SRC, NCOA4, GPC3, ERGIC3, SPOCK2, RPN2, SFTPC, NFYA, FXYD1, ATP5F1E, NDRG2

Down-regulated or lower (248):
ZBTB20, TBC1D9, CCN3, GOLGB1, MRPS16, NOVA1, SCGB2A2, COL6A2, SEZ6L2, BRD4, JAG1, PDE10A, CFD, MXRA5, CARD10, FKBP4, TUFT1, CPB1, KDM5D, LDOC1, EEF1A2, PRR13, MAFB, PLXNC1, TNFRSF10B,
SCPEP1, CHIC2, CFH, AMIGO2, PXDN, ELF4, PRKAR2B, CXCL2, SFRP4, PPL, OSR2, IGF2BP3, PROCR, BCAT2, PLAU, HOPX, ARG2, CYP1B1, SLC48A1, SFN, KCTD12, SMARCA2, FBXO28, FZD2, THAP11,
CTH, RBM47, INSR, COL4A5, SLC35F2, MEST, POSTN, S100A7, TFPI2, ZZEF1, ADAMDEC1, USP9Y, MMP2, GALNT14, CNIH4, SCGB1D2, KCNJ16, CXADR, HOXB7, EPB41L3, RIN2, COL3A1, FAM50A, ACO1, KCNK3,
GZMH, GADD45A, ZNF185, COL16A1, RGS5, DLD, GRAMD1B, NID2, CXCL9, VAMP7, SSPN, UGT2B17, JMJD6, DMXL2, HSD17B2, TMPRSS3, FOXF2, PLAT, LPAR2, NXN, JCHAIN, CHGA, PLXNB2, TP63, AKR7A2,
CST6, TRIB3, COL9A2, KRT16, VEGFA, ARHGAP29, SLC20A1, NR4A2, GBP1, SLC38A1, KRT17, ASPN, GREM1, VNN1, TYMP, KRT14, NUAK1, ZCCHC24, AKR7A3, IDH1, SLC3A1, MAP3K7CL, KAT2B, TOB1, PDGFRL,
SNAP25, INA, ITGAM, JUNB, LIMCH1, GJA1, AGRN, ACSL4, INHBB, RTL8A, COL5A2, GULP1, ARNT2, PTBP2, KRT18, HOXB6, PCCB, DPP4, CALML3, SUV39H1, FUT1, SPRED2, STC1, KLF11, SNX11,
SDC4, SUPV3L1, CX3CR1, CTSK, BHLHE41, ORC1, SPP1, CCL5, KRT8, DEGS1, FN1, BASP1, PIEZO2, UCP2, PXN, AEBP1, ARID4B, REG1B, KPNA6, CDKN2C, DUSP5, EIF1AY, ANGPTL2, LTBP3, WDR13,
NEFM, NOTCH2, REG1A, CCNB1, CREB1, GBP2, ACTG2, CCNG2, DUSP7, STAP2, PLS3, KANK2, FGL2, SCGB2A1, ADCY1, WDR26, PKD2, PPP1R1A, CYBC1, AQP8, CILP, CXCL14, PLEKHM1, SLC39A14, HEBP1,
EHD3, RXRA, FBLN1, NVL, CTBP2, NME3, CAV1, E2F2, RPS4Y1, DNAJC12, SPON2, PHLDA2, IFIT1, MEIS1, TCF4, CD9, CRCT1, LRRC8D, GNA15, SERPINB2, COL15A1, JUP, MYLK, VTCN1, TSPAN9,
RTN2, MED13, ASS1, ADAMTS1, ASPH, RHOF, PIP, TNFRSF25, FASN, MYO6, CRISP3, FRMD4B, CBS, ACADVL, APOD, MMP11, PIGB, S100A9, S100A8, PERP, MTCL1, CDKN2A, DDX3Y
